Organism: Homo sapiens
Source: Harmonizome dataset Tahoe Therapeutics Tahoe 100M Perturbation Atlas
Set type: drug perturbation
Association: gene-drug perturbation associations by differential expression of gene following drug perturbation
Measurement: gene expression by RNA-seq

Increased expression (100):
COL6A3 TIMP3 IGFBP3 TGFBI VIM LOX CDH13 CXCL8 STC1 EGFR FTH1 HYCC1 NDRG1 SPARC TMSB10 NRXN3 TRIO TENT5A COL1A2 SEMA5A F3 EFNA5 ERRFI1 HLA-B ITGA2
CALR PSD3 PHLDA1 VEGFC HLA-A KLF7 PRSS23 LMAN1 ITGA5 SPTBN1 MYO1E PGK1 SAMD4A PLAUR FAM13A CD55 ELL2 GFPT1 IL6 HILPDA CDH11 PDE4D KCNMA1 WASF2 FRMD4A
ARHGAP24 SLC2A1 ZBTB20 COL6A2 ROBO1 ABL2 TMEM158 GBE1 PLOD2 DDIT4 PDGFC PAG1 ETS1 PTGS2 TM4SF1 RICTOR LOXL2 RBMS3 KCTD9 RNF145 HLA-C RPLP1 AKAP9 SLC38A2 DDX60
MBNL2 RAB6A ESYT2 CYLD CD44 SOX5 COG6 CA12 SYNPO PLOD1 ANO6 DDX39B CSNK1A1 KAZN SND1 FNDC3A C1D ABCA1 DPYSL2 FTO UGCG HIP1 GOLGB1 BRIP1 SLC25A37

Decreased expression (100):
- MT2A (metallothionein 2A)
- GAPDH (glyceraldehyde-3-phosphate dehydrogenase)
- PTMA (prothymosin alpha)
- SETD5 (SET domain containing 5)
- HNRNPU (heterogeneous nuclear ribonucleoprotein U)
- HNRNPA2B1 (heterogeneous nuclear ribonucleoprotein A2/B1)
- SMYD3 (SET and MYND domain containing 3)
- MEF2A (myocyte enhancer factor 2A)
- CALD1 (caldesmon 1)
- H3-3B (H3.3 histone B)
- AHNAK (AHNAK nucleoprotein)
- KANSL1 (KAT8 regulatory NSL complex subunit 1)
- SERPINE1 (serpin family E member 1)
- HSP90AA1 (heat shock protein 90 alpha family class A member 1)
- NUCKS1 (nuclear casein kinase and cyclin dependent kinase substrate 1)
- DNAJC5 (DnaJ heat shock protein family (Hsp40) member C5)
- PHF21A (PHD finger protein 21A)
- AKAP12 (A-kinase anchoring protein 12)
- WAC (WW domain containing adaptor with coiled-coil)
- HSPA5 (heat shock protein family A (Hsp70) member 5)
- IARS1 (isoleucyl-tRNA synthetase 1)
- ARID4B (AT-rich interaction domain 4B)
- ITGB1 (integrin subunit beta 1)
- SEC24D (SEC24 homolog D, COPII component)
- ANLN (anillin, actin binding protein)
- SRPK2 (SRSF protein kinase 2)
- HDLBP (high density lipoprotein binding protein)
- PTPN14 (protein tyrosine phosphatase non-receptor type 14)
- PRKDC (protein kinase, DNA-activated, catalytic subunit)
- ANKRD12 (ankyrin repeat domain 12)
- SUB1 (SUB1 regulator of transcription)
- ARL6IP1 (ARL6 interacting reticulophagy regulator 1)
- RNF24 (ring finger protein 24)
- MTPN (myotrophin)
- KHDRBS1 (KH RNA binding domain containing, signal transduction associated 1)
- RFWD3 (ring finger and WD repeat domain 3)
- LRPPRC (leucine rich pentatricopeptide repeat containing)
- RPL11 (ribosomal protein L11)
- ZFAND3 (zinc finger AN1-type containing 3)
- UBC (ubiquitin C)
- POLR2A (RNA polymerase II subunit A)
- DNAJC3 (DnaJ heat shock protein family (Hsp40) member C3)
- RB1CC1 (RB1 inducible coiled-coil 1)
- ANKRD17 (ankyrin repeat domain 17)
- CFDP1 (chromatin remodeling protein CFDP1)
- IGFBP7 (insulin like growth factor binding protein 7)
- TFG (trafficking from ER to golgi regulator)
- EGLN1 (egl-9 family hypoxia inducible factor 1)
- CALM2 (calmodulin 2)
- CXCL3 (C-X-C motif chemokine ligand 3)
- HSP90AB1 (heat shock protein 90 alpha family class B member 1)
- RPL32 (ribosomal protein L32)
- PPIG (peptidylprolyl isomerase G)
- DENND4C (DENN domain containing 4C)
- IGF2BP2 (insulin like growth factor 2 mRNA binding protein 2)
- PDIA4 (protein disulfide isomerase family A member 4)
- SDC4 (syndecan 4)
- TENT4A (terminal nucleotidyltransferase 4A)
- PPME1 (protein phosphatase methylesterase 1)
- TXNIP (thioredoxin interacting protein)
- DYRK1A (dual specificity tyrosine phosphorylation regulated kinase 1A)
- PRPF40A (pre-mRNA processing factor 40A)
- AKT3 (AKT serine/threonine kinase 3)
- FUS (FUS DNA/RNA binding protein)
- RTN4 (reticulon 4)
- RSRP1 (arginine and serine rich protein 1)
- LCORL (ligand dependent nuclear receptor corepressor like)
- MED13 (mediator complex subunit 13)
- JMJD1C (jumonji domain containing 1C)
- SMAD3 (SMAD family member 3)
- CABIN1 (calcineurin binding protein 1)
- OSBPL8 (oxysterol binding protein like 8)
- TAX1BP1 (Tax1 binding protein 1)
- TCERG1 (transcription elongation regulator 1)
- ATRX (ATRX chromatin remodeler)
- CDR2 (cerebellar degeneration related protein 2)
- CTDSPL2 (CTD small phosphatase like 2)
- PCCA (propionyl-CoA carboxylase subunit alpha)
- CSE1L (chromosome segregation 1 like)
- SMG1 (SMG1 nonsense mediated mRNA decay associated PI3K related kinase)
- ELF2 (E74 like ETS transcription factor 2)
- DCBLD2 (discoidin, CUB and LCCL domain containing 2)
- IFRD1 (interferon related developmental regulator 1)
- TBC1D5 (TBC1 domain family member 5)
- SUGCT (succinyl-CoA:glutarate-CoA transferase)
- PFKFB4 (6-phosphofructo-2-kinase/fructose-2,6-biphosphatase 4)
- RAD21 (RAD21 cohesin complex component)
- APP (amyloid beta precursor protein)
- MAPK8 (mitogen-activated protein kinase 8)
- NFIX (nuclear factor I X)
- NT5C2 (5'-nucleotidase, cytosolic II)
- ROBO2 (roundabout guidance receptor 2)
- OGA (O-GlcNAcase)
- RPLP2 (ribosomal protein lateral stalk subunit P2)
- FNDC3B (fibronectin type III domain containing 3B)
- NSMCE2 (NSE2 SUMO ligase component of SMC5/6 complex)
- PTPN1 (protein tyrosine phosphatase non-receptor type 1)
- KDM3B (lysine demethylase 3B)
- ATRN (attractin)
- PTN (pleiotrophin)

Set: Pexidartinib (hydrochloride)_SW 1088
Pexidartinib (hydrochloride) perturbation in SW 1088 cell line (Tahoe Therapeutics)
